CPC015 A549 24H-xylazine-10.0
Homo sapiens, Enrichr library LINCS L1000 Chem Pert

Set type: genes differentially expressed after treatment with a drug or compound
Resource: https://clue.io/

Up-regulated or higher (58):
- TIPARP (TCDD inducible poly(ADP-ribose) polymerase)
- ARFIP1 (ARF interacting protein 1)
- KRT4 (keratin 4)
- CCDC144A (coiled-coil domain containing 144A)
- ATP6V0A1 (ATPase H+ transporting V0 subunit a1)
- USP14 (ubiquitin specific peptidase 14)
- MTF2 (metal response element binding transcription factor 2)
- BTF3P11 (basic transcription factor 3 pseudogene 11)
- CPN2 (carboxypeptidase N subunit 2)
- HHEX (hematopoietically expressed homeobox)
- HNRNPL (heterogeneous nuclear ribonucleoprotein L)
- ADH5 (alcohol dehydrogenase 5 (class III), chi polypeptide)
- NTRK2 (neurotrophic receptor tyrosine kinase 2)
- PUM2 (pumilio RNA binding family member 2)
- SHTN1 (shootin 1)
- DRAP1 (DR1 associated protein 1)
- BMP10 (bone morphogenetic protein 10)
- ARTN (artemin)
- SBSPON (somatomedin B and thrombospondin type 1 domain containing)
- TJP1 (tight junction protein 1)
- ZNF813 (zinc finger protein 813)
- FBXO24 (F-box protein 24)
- ASB4 (ankyrin repeat and SOCS box containing 4)
- ATOSB (atos homolog B)
- COL8A1 (collagen type VIII alpha 1 chain)
- GNG5 (G protein subunit gamma 5)
- DHRS2 (dehydrogenase/reductase 2)
- ING1 (inhibitor of growth family member 1)
- BCAT2 (branched chain amino acid transaminase 2)
- LDB1 (LIM domain binding 1)
- ACO2 (aconitase 2)
- GINS2 (GINS complex subunit 2)
- P2RY13 (purinergic receptor P2Y13)
- CUL5 (cullin 5)
- CYP1A2 (cytochrome P450 family 1 subfamily A member 2)
- DPYSL4 (dihydropyrimidinase like 4)
- KCNQ1 (potassium voltage-gated channel subfamily Q member 1)
- ARID5B (AT-rich interaction domain 5B)
- ADAMTS8 (ADAM metallopeptidase with thrombospondin type 1 motif 8)
- ATP6V1F (ATPase H+ transporting V1 subunit F)
- EMX1 (empty spiracles homeobox 1)
- RETREG2 (reticulophagy regulator family member 2)
- TRIM13 (tripartite motif containing 13)
- KLHL26 (kelch like family member 26)
- B3GNT3 (UDP-GlcNAc:betaGal beta-1,3-N-acetylglucosaminyltransferase 3)
- MOG (myelin oligodendrocyte glycoprotein)
- OR10J1 (olfactory receptor family 10 subfamily J member 1)
- ATP6V0E1 (ATPase H+ transporting V0 subunit e1)
- PLS1 (plastin 1)
- INF2 (inverted formin 2)
- CYTH1 (cytohesin 1)
- ASCL1 (achaete-scute family bHLH transcription factor 1)
- GLI2 (GLI family zinc finger 2)
- CASP1 (caspase 1)
- KBTBD11 (kelch repeat and BTB domain containing 11)
- ATF5 (activating transcription factor 5)
- APBA1 (amyloid beta precursor protein binding family A member 1)
- C1orf35 (chromosome 1 open reading frame 35)

Down-regulated or lower (60):
GDPD5, ZNF839, PRAF2, ADM, ALG12, ARHGAP35, PROS1, ZNF93, AKT1, SLC3A2, CDKN2D, CCDC30, CFAP298, MVB12B, ABHD6, DYRK1B, ZZZ3, SH3BP5, CHD7, ZPBP, ZZEF1, ARPP19, GAS2, ADD3, POLR1HASP,
NPHS1, CARMIL1, FTSJ1, ZP2, RADX, HSPG2, FPR2, GATD3, DBH, OPRM1, ASAH1, CAP2, CHD8, ALX3, NOS3, ADAMTS2, ZNF84, BNIP3, TMT1A, GAPDH, RPL31, AGXT, CD7, RREB1, ZNHIT1,
SIKE1, CPNE6, IL6ST, NPC1, F7, SLC22A1, RFPL2, ZRSR2, ZNRF4, PLXNA1
